Organism: Homo sapiens
Source: Harmonizome dataset CMAP Signatures of Differentially Expressed Genes for Small Molecules
Set type: small molecule perturbation
Association: gene-small molecule associations by differential expression of gene following small molecule perturbation
Measurement: gene expression by microarray

Increased expression (100):
SEC14L4, TLR4, TSC22D3, ARHGEF2, HOXB6, EPS15L1, CADM1, HTR4, TRMT9B, ZNF268, OR2H2, MPZL2, PMCHL1, UTRN, CREM, PDE4D, ADCY9, SLC26A4, MET, POFUT1, B9D1, MTCL2, CARD9, SGCD, RASGRF1,
CIDEC, SLC66A1, PDE4DIP, EPX, GSTT4, PLA1A, MTCP1, FGF4, SRP72, RUNDC3A, VAV2, PIP5K1A, LDLRAD4, UBA7, UCN, ZSCAN32, RLN1, CAMKMT, RNF6, ENTPD1, SLC2A5, KIFC3, GUCY1B1, RUNX1, NNMT,
IL24, ASCL1, AHSP, ESRRG, CROCCP3, NDUFB7, MAK, PYY, MAU2, PI4K2A, QTGAL, PDCD4, GPR27, PADI1, SYDE1, KCNB1, OTC, ITPR2, MECOM, ZNF44, SRSF5, ELP1, ARTN, MINDY3, CHMP6,
KLRG1, MDM2, SWAP70, PRKCE, SOX15, RIMS2, KRIT1, SARM1, ITGA7, ETV1, PLA2G6, TPPP, SLC22A14, NPRL2, ING2, DHX34, SRSF1, RABGAP1L, CXCR4, CACNG1, SETD1A, RGS10, IGFALS, NEBL, NNAT

Decreased expression (97):
CIDEB OR7E47P DBF4B TSPAN2 CPZ NEAT1 H3C8 TTLL7 CA5B ZNF334 MOB3B GTF2A1 SCAMP5 ARHGEF17 ZNF667 ARL15 CLIC3 LMCD1 INCENP SHPK KLF2 ARL14 DRC4 ITPKA CHST8
MEGF8 LSM14B BTF3P12 TBC1D17 TMSB15A H2AC18 GRAMD1C PCBP4 HSPA1L MAFG PLEKHO1 CSF1R ATP8B1 GUCY1B2 GIT1 IFT54 ZNF675 ERO1B RAI2 ATAT1 GSDMD USP32 DDX51 VGF C6orf47
RUSC2 FA2H STEEP1 CDADC1 ABHD8 MAP3K20 MAGEF1 GAL3ST4 CISH CHM SAYSD1 ZNF408 GUSBP3 PLCXD1 TRAPPC14 OSBP2 NAB2 POM121 DNAH7 TMEM156 EYA4 CBL KRT6A PAIP2B LIMS2
SETBP1 MICAL1 UAP1L1 CTSF PAK6 POLH GRTP1 B3GNT3 EDIL3 THRAP3 PPP2R3B HYMAI LINC00597 RNF126P1 ITGB2 HPS6 RAD54L2 PTPN9 SH3TC1 MN1 EVPL ASB7

Gene set: naringenin-4597
